Gene list: Ixazomib citrate_CFPAC-1
Species: Homo sapiens
Database: Harmonizome dataset Tahoe Therapeutics Tahoe 100M Perturbation Atlas
Description: Ixazomib citrate perturbation in CFPAC-1 cell line (Tahoe Therapeutics)
Set type: drug perturbation
Association: gene-drug perturbation associations by differential expression of gene following drug perturbation
Measurement: gene expression by RNA-seq

Increased expression (100):
MT2A, HSP90AB1, AKAP12, HIF1A, MT1X, PTMA, MYH9, SPTBN1, ARRDC3, BRD2, MAP1B, TXNRD1, APLP2, EIF4A2, ASPH, APP, KLF6, SFTPA2, HSPD1, NPM1, EIF1, KTN1, PPP1R15A, ELF3, KIF5B,
HSPH1, RBM25, P4HA1, KDM3A, SMAD3, TMSB4X, PLAUR, ANKRD1, ARL6IP1, MYL6, VMP1, TOP2A, RPS3, NAMPT, EIF3A, PSMC6, CALM2, PRRC2C, HNRNPDL, MKI67, MAP4K4, CORO1C, LUC7L3, AREG, HSPA8,
BNIP3, ERRFI1, B2M, MARCHF6, RIOK3, ADM, FDPS, TUSC3, MORC3, NCKAP1, RBM39, DYNC1H1, TM4SF1, ANKRD11, PNN, NUCKS1, HNRNPA1, DDIT4, BHLHE40, HOOK2, TPM3, BZW1, FUBP1, LAMB3, APOL1,
ARPP19, SERINC1, HNRNPH1, CCNY, HPCAL1, TPR, SPATS2L, TOMM20, CXCL1, DNAJB1, HNRNPU, PSMD1, PGK1, DNAJA4, EZR, OGA, MATR3, FAM110C, YWHAG, GOLGA4, ABTB3, NAP1L1, RAD23B, PRR11, CANX

Decreased expression (100):
IGFBP3 FNDC3B HSP90AA1 FTH1 SYNE2 MMP7 CD55 EFNA5 GAPDH MAML2 HMGA1 LMO7 F3 INPP4B ERO1A SAMD4A DTNA FTL PKM SEMA3A RAD51B OSMR RNF213 NFAT5 CD2AP
EHBP1 MYO1E P4HB FHIP1A TSC22D2 BICC1 CP ISG15 ARHGAP26 NHS TANC2 TMSB10 RBPJ MX1 PRKCA MRPS6 PARD3 PITPNC1 ZBTB20 MEF2A MUC16 HSPG2 NRP1 NPAS2 RPL23
EGR1 SEMA3C SLC12A2 NRG3 LPP GNB1 PDLIM5 TBL1XR1 MUC4 JUP PICALM HLA-A SGMS2 EXT1 EPS8 STRN3 MX2 SEC31A TJP1 RIN2 ANXA2 RAPGEF2 PARP14 ITGB8 DPYD
IGF2BP2 SLC6A14 ALCAM BLZF1 FBXO11 S100A6 SEC24A PATJ ITGB4 MACC1 PTPN12 GRB10 NCKAP5 SERPINA1 ARIH1 PDE4D CEMIP BIRC3 LAMA5 TGM2 STAT1 DDX60L IFI27 ITGA1 NUMB
